Set: CLASP1
Organism: Homo sapiens
Source: Harmonizome dataset CM4AI KOLF21J CRISPRi Gene Perturbation Atlas
Set type: gene perturbation
Association: gene-gene perturbation associations by differential expression of gene A following perturbation of gene B
Measurement: gene expression by RNA-seq
cytoplasmic linker associated protein 1. CLASPs, such as CLASP1, are nonmotor microtubule-associated proteins that interact with CLIPs (e.g., CLIP170; MIM 179838). CLASP1 is involved in the regulation of microtubule dynamics at the kinetochore and throughout the spindle (Maiato et al., 2003 [PubMed 12837247]).[supplied by OMIM, Mar 2008] (NCBI Entrez Gene Database, 23332)

Increased expression (293):
SNX31, MSX2, CD28, MBLAC1, LHX2, UBXN10, TMEM132D, ZNF492, AMER3, SPINK4, AIFM3, CCNB3, CCR9, LMO1, SAMD5, GPD1, OXGR1, PROKR1, ART1, COX8C, ARL5C, NTSR1, NXPH4, THPO, PCDHGB2,
CD48, HAS1, TRPV3, CSAG3, FPR3, VXN, ACTG2, GNLY, CTRC, CHRND, SLC6A4, HDC, PVRIG, LOC390937, OR2A25, FAM3D, HLF, SLC6A18, TSHB, LRRD1, OR5H6, PRICKLE4, CCL3L3, PBOV1, LYZL6,
GCKR, NCKAP1L, OR13C4, C9orf152, OR1L8, TMEM72, UBA7, CRX, WNT8B, SCNN1G, PRL, AKR1C2, TMEM244, GLYAT, TCHH, MYBPC3, CSH2, ELSPBP1, AADACL4, HBA1, DSG3, PLCH2, CD300A, GNRH2, LOC124901872,
DNAI7, DERPC, ALPG, CCDC9B, VSIR, H1-6, TMOD4, ST6GALNAC1, AANAT, CAPN9, GPR35, STX11, CLXN, MINAR2, OR9H1, SPMIP1, CIMAP2, TEKTL1, FAM240C, LY6S-AS1, RPS21-DT, NHERF4, LOC122526780, SMIM31, CIBAR2,
GSTT4, FIMP1, PDF, NEURL3, RNF113B, AWAT2, TFEC, TLR1, SCRT2, TMEM235, CD79A, CKM, BARX1, DAO, ITK, PTPRC, AMY2A, LSP1, MYPN, ZNF705A, GATA1, CLEC6A, DLK1, PRG4, GPR85,
PABPC1L2A, SAMD11, IL1RN, S100G, CCR4, ACTL10, SLX1B, ACKR2, SKP1, ALOX15B, HEMGN, TAT, AGXT2, PDCD1, MFSD6L, ERMN, AGAP2, LCN1, MMP3, PRTN3, TMEM156, NR5A1, SLC28A1, SNTN, ZBED6,
ITPKA, AQP1, CDH17, DES, C2CD4A, SLC36A3, RESP18, GOLGA6A, NOX3, NIPAL4, SLC52A1, ADAM2, KLHL41, TBC1D10C, PRM1, MEFV, BCL2L1, HSD17B13, STAB1, FBXO39, SEL1L2, TRIM55, GAGE10, NOG, CYS1,
CT55, POF1B, GOLGA6B, LDHC, TAS2R19, RNASE6, BTBD19, HRG, CTAG2, HBD, RBP4, KRTAP13-4, CXorf58, FGF9, KRTAP5-5, RNF39, ZNF835, ZPBP, THEMIS, PRR29, ABCA6, HIC1, TEX29, C22orf31, CD22,
HMGB4, PADI6, CD27, MSMP, KCNK15, DKK1, PADI4, KIF12, NLRP6, VMO1, NFE2, LRRN4, EMCN, MMEL1, GDAP1L1, MRRF, GSTM2, PRELID2, SAT1, ZYG11B, NAALAD2, MCUB, MAPRE1, PCP4, FOXA3,
TMEM248, HSPA4, TMEM64, TBCEL, CRIM1, RGS22, CDKN1B, CMTM3, EIF3B, LRRC4C, MAPDA, PIM1, PDSS2, CD99L2, BROX, LRRC66, CPLANE2, NRL, USF1, PRICKLE2, DGAT2L6, ANKRD31, PRSS53, FAM43B, PRKG1,
SLC17A5, FBLN1, USP44, RBCK1, INSL3, GIPC3, MFAP3L, PTMS, RAB3GAP2, GCNT2, RPL26, CDH3, SACS, CIBAR1, PAK4, PDRG1, TTC12, GARIN1B, MACF1, TMEM38B, MAPKAPK5, EAF1, ZSCAN21, SPART, GPHN,
MTMR10, ASPM, TMEM268, TLK2, METTL18, MRPS27, FAM3A, UBE3B, MRPL3, BOD1L1, CATSPERG, TMEM45A, CCDC120, STAP2, DAPK1, PICK1, IAH1, RBM23

Decreased expression (132):
- EMILIN3 (elastin microfibril interfacer 3)
- TNFSF9 (TNF superfamily member 9)
- ZC3H11A (zinc finger CCCH-type containing 11A)
- CEBPA (CCAAT enhancer binding protein alpha)
- PEBP4 (phosphatidylethanolamine binding protein 4)
- GMFG (glia maturation factor gamma)
- ENTPD2 (ectonucleoside triphosphate diphosphohydrolase 2)
- B3GALT2 (beta-1,3-galactosyltransferase 2)
- ZBTB42 (zinc finger and BTB domain containing 42)
- COL17A1 (collagen type XVII alpha 1 chain)
- RAMP3 (receptor activity modifying protein 3)
- PCDHGA11 (protocadherin gamma subfamily A, 11)
- AGBL4 (AGBL carboxypeptidase 4)
- GLB1L (galactosidase beta 1 like)
- TMIGD3 (transmembrane and immunoglobulin domain containing 3)
- CLASP1 (cytoplasmic linker associated protein 1)
- WNK4 (WNK lysine deficient protein kinase 4)
- FAM81B (family with sequence similarity 81 member B)
- EBF2 (EBF transcription factor 2)
- ATP6V0A4 (ATPase H+ transporting V0 subunit a4)
- RSAD2 (radical S-adenosyl methionine domain containing 2)
- IL10RB (interleukin 10 receptor subunit beta)
- PNMA5 (PNMA family member 5)
- AP5S1 (adaptor related protein complex 5 subunit sigma 1)
- EFCAB12 (EF-hand calcium binding domain 12)
- FASTKD1 (FASTK mitochondrial RNA regulator 1)
- BDKRB2 (bradykinin receptor B2)
- OTOA (otoancorin)
- KCNA7 (potassium voltage-gated channel subfamily A member 7)
- CFAP157 (cilia and flagella associated protein 157)
- MUCL3 (mucin like 3)
- CCDC178 (coiled-coil domain containing 178)
- NPIPB8 (nuclear pore complex interacting protein family member B8)
- HAL (histidine ammonia-lyase)
- PAH (phenylalanine hydroxylase)
- MESP2 (mesoderm posterior bHLH transcription factor 2)
- HLX (H2.0 like homeobox)
- C1R (complement C1r)
- PRH2 (proline rich protein HaeIII subfamily 2)
- GJA5 (gap junction protein alpha 5)
- ZNF436 (zinc finger protein 436)
- NR1I3 (nuclear receptor subfamily 1 group I member 3)
- CFB (complement factor B)
- BRD3 (bromodomain containing 3)
- DPF2 (double PHD fingers 2)
- AQP11 (aquaporin 11)
- MUL1 (mitochondrial E3 ubiquitin protein ligase 1)
- MLXIP (MLX interacting protein)
- SPCS1 (signal peptidase complex subunit 1)
- OGFOD2 (2-oxoglutarate and iron dependent oxygenase domain containing 2)
- NUP133 (nucleoporin 133)
- BEST1 (bestrophin 1)
- PRODH (proline dehydrogenase 1)
- RAP2B (RAP2B, member of RAS oncogene family)
- SON (SON DNA and RNA binding protein)
- CCN2 (cellular communication network factor 2)
- YJU2B (YJU2 splicing factor homolog B)
- MARF1 (meiosis regulator and mRNA stability factor 1)
- GPATCH1 (G-patch domain containing 1)
- FURIN (furin, paired basic amino acid cleaving enzyme)
- ENTPD7 (ectonucleoside triphosphate diphosphohydrolase 7)
- PLK5 (polo like kinase 5 (inactive))
- PCDH19 (protocadherin 19)
- C5orf58 (chromosome 5 open reading frame 58)
- CPTP (ceramide-1-phosphate transfer protein)
- ZBTB34 (zinc finger and BTB domain containing 34)
- NOXRED1 (NADP dependent oxidoreductase domain containing 1)
- C16orf54 (chromosome 16 open reading frame 54)
- GPC6 (glypican 6)
- IGSF6 (immunoglobulin superfamily member 6)
- STAT1 (signal transducer and activator of transcription 1)
- SNAP91 (synaptosome associated protein 91)
- SLC30A5 (solute carrier family 30 member 5)
- KNL1 (kinetochore scaffold 1)
- ZNF732 (zinc finger protein 732)
- TEN1 (TEN1 subunit of CST complex)
- ARHGAP25 (Rho GTPase activating protein 25)
- FBXW2 (F-box and WD repeat domain containing 2)
- USP15 (ubiquitin specific peptidase 15)
- ADAM10 (ADAM metallopeptidase domain 10)
- TOM1L1 (target of myb1 like 1 membrane trafficking protein)
- SLC24A4 (solute carrier family 24 member 4)
- POM121L2 (POM121 transmembrane nucleoporin like 2)
- LOC124904542 (uncharacterized LOC124904542)
- SLC67A1 (solute carrier family 67 member 1)
- TECTA (tectorin alpha)
- UBE4B (ubiquitination factor E4B)
- CHML (CHM like Rab escort protein)
- FNIP1 (folliculin interacting protein 1)
- CCDC81 (coiled-coil domain containing 81)
- ZNF287 (zinc finger protein 287)
- KLB (klotho beta)
- LAMC2 (laminin subunit gamma 2)
- GNB1L (G protein subunit beta 1 like)
- TRMT112 (tRNA methyltransferase activator subunit 11-2)
- CACNB1 (calcium voltage-gated channel auxiliary subunit beta 1)
- BCL7A (BAF chromatin remodeling complex subunit BCL7A)
- SMS (spermine synthase)
- RPS21 (ribosomal protein S21)
- B9D2 (B9 domain containing 2)
- MICU1 (mitochondrial calcium uptake 1)
- PELO (pelota mRNA surveillance and ribosome rescue factor)
- PKP2 (plakophilin 2)
- MRGBP (MRG domain binding protein)
- C3orf38 (chromosome 3 open reading frame 38)
- LSM6 (LSM6 homolog, U6 small nuclear RNA and mRNA degradation associated)
- SH2B2 (SH2B adaptor protein 2)
- SIVA1 (SIVA1 apoptosis inducing factor)
- SPRYD7 (SPRY domain containing 7)
- BRK1 (BRICK1 subunit of SCAR/WAVE actin nucleating complex)
- SACK1F (scaffolding CK1 anchoring protein F)
- PRDM10 (PR/SET domain 10)
- RPS3 (ribosomal protein S3)
- ERMAP (erythroblast membrane associated protein (Scianna blood group))
- TMEM175 (transmembrane protein 175)
- PSMD13 (proteasome 26S subunit, non-ATPase 13)
- FBXO25 (F-box protein 25)
- ZNF443 (zinc finger protein 443)
- ESYT2 (extended synaptotagmin 2)
- ZNF430 (zinc finger protein 430)
- TOP2A (DNA topoisomerase II alpha)
- LIPG (lipase G, endothelial type)
- CPLX2 (complexin 2)
- NCOA4 (nuclear receptor coactivator 4)
- NUDT5 (nudix hydrolase 5)
- DNPEP (aspartyl aminopeptidase)
- ZNF468 (zinc finger protein 468)
- TNFRSF10A (TNF receptor superfamily member 10a)
- SCAMP4 (secretory carrier membrane protein 4)
- MCTP1 (multiple C2 and transmembrane domain containing 1)
- NOL12 (nucleolar protein 12)
- ZNF608 (zinc finger protein 608)
